Gene set: TOX
Organism: Homo sapiens
Source: Harmonizome dataset CM4AI KOLF21J CRISPRi Gene Perturbation Atlas
Set type: gene perturbation
Association: gene-gene perturbation associations by differential expression of gene A following perturbation of gene B
Measurement: gene expression by RNA-seq
thymocyte selection-associated high mobility group box. The protein encoded by this gene contains a HMG box DNA binding domain. HMG boxes are found in many eukaryotic proteins involved in chromatin assembly, transcription and replication. This protein may function to regulate T-cell development.[provided by RefSeq, Apr 2009] (NCBI Entrez Gene Database, 9760)

Increased expression (236):
PDE6C, MILR1, HES3, DPEP2, RASSF10, LMO1, LRRC55, PAX6, CIITA, MFAP5, CXCL1, POSTN, PCDHB4, TRIM15, NAPSA, TP73, AKAP14, SCG2, SLC26A7, ZNF208, SCN2B, OR8A1, HCRTR1, PRELP, NXPH3,
TRPV6, TRPV5, RAPSN, CORO6, PRDM16, DSG3, PTGS1, PGBD4, CYP27B1, SP6, HMX2, CYP7A1, SPACA4, ITIH6, GRIN2C, BHMT2, CA7, PTGER1, KIAA2012, TTLL2, LGI1, COPZ2, LONRF3, S100A2, NAA11,
NCCRP1, MMP20, GPAT2, THSD8, CCER2, ALX4, DUSP9, DNAAF1, PKD2L1, TBC1D3B, ANO3, NEURL3, PROZ, TMEM40, BDKRB2, TAS2R60, OTOF, C1orf232, LOC124906010, C20orf204, IHO1, DNAAF6, CFAP206, TERB1, CBLIF,
DNAI7, FYB1, GIPC3, RASD1, VSIG2, F5, AGT, MAGEB2, DMP1, FOXD2, ACOT1, GAGE2A, RS1, DNAI2, P2RY6, DNAJC2, GJA3, CLIP1, IL31RA, ARL14EPL, SDR16C5, PMP22, ABCB11, PNPLA1, TAS1R1,
TIMD4, C9, NHLRC4, ARHGAP9, CALCA, MYBPHL, PCDHGB7, PKDREJ, APOC4, PEBP4, RANBP3L, TBXA2R, APBB1IP, HCLS1, ALOXE3, BCO1, KCNN4, TTC16, HPD, INHA, PDCL2, AKR1B15, DNAJB13, MRLN, DNAH12,
NLRC4, HCRT, C11orf96, PKHD1L1, DUOX2, CAMK2A, ZNF843, KLK6, MYLK2, MSMP, GPR150, SERPINB4, OTP, ARHGAP40, LAMB3, CLEC18A, DRC7, ZNF831, FCER1G, CFAP126, CSF1R, KLK2, FSHR, SPATA9, FGR,
ITGB2, CLEC9A, NR5A1, IP6K3, IGLL1, IDI2, LHX5, EIF4E1B, GCM1, TGM3, CYP3A43, TMPRSS12, ZPLD1, TSKS, ZBED6, CD86, APOL1, KCTD4, FOXG1, ZNF648, ZNF804B, SOST, NPR3, RHOJ, NFE2,
DCST2, IRX1, LOXL4, FUT3, LST1, FOSB, CYBB, RUFY4, PLA2G4E, CMPK2, EVPLL, PHOSPHO1, NGB, SLITRK3, PRRT1, TRPV2, HSF5, DGKQ, RAB28, LNPEP, MED17, KCNH2, NECAB3, DBF4B, HEG1,
EPS15, ZBTB16, REN, VAV2, PRR11, ZNF83, SCNN1A, PSMC3IP, FOXI3, DTWD2, TMC2, GARIN1A, SPMIP9, VILL, LAMP3, HPSE2, GALNT1, ZCCHC18, SOX5, IFT140, IFT25, ZNF808, CDK10, MCPH1, ITPR2,
CEP57, TENM2, EPHA6, FYN, TTC4, UQCRC2, OLFML3, ABRACL, UNC50, BOK, MICB

Decreased expression (107):
- TMEM82 (transmembrane protein 82)
- NXNL2 (nucleoredoxin like 2)
- DDX60 (DExD/H-box helicase 60)
- SLC13A5 (solute carrier family 13 member 5)
- GAB3 (GRB2 associated binding protein 3)
- HHAT (hedgehog acyltransferase)
- BAIAP3 (BAI1 associated protein 3)
- HRH4 (histamine receptor H4)
- PRSS50 (serine protease 50)
- LIPH (lipase H)
- ASPN (asporin)
- TRPM1 (transient receptor potential cation channel subfamily M member 1)
- ANKRD10 (ankyrin repeat domain 10)
- BTN1A1 (butyrophilin subfamily 1 member A1)
- NPB (neuropeptide B)
- RAMP3 (receptor activity modifying protein 3)
- C16orf86 (chromosome 16 open reading frame 86)
- SV2C (synaptic vesicle glycoprotein 2C)
- AANAT (aralkylamine N-acetyltransferase)
- ZNG1F (Zn regulated GTPase metalloprotein activator 1F)
- ACP4 (acid phosphatase 4)
- NFIX (nuclear factor I X)
- SPHKAP (SPHK1 interactor, AKAP domain containing)
- SMIM18 (small integral membrane protein 18)
- SPATA32 (spermatogenesis associated 32)
- BCOR (BCL6 corepressor)
- MUSTN1 (musculoskeletal, embryonic nuclear protein 1)
- CDHR4 (cadherin related family member 4)
- KLF9 (KLF transcription factor 9)
- CALHM2 (calcium homeostasis modulator family member 2)
- NOSTRIN (nitric oxide synthase trafficking)
- ZDHHC11B (zDHHC palmitoyltransferase 11B (putative))
- ADM2 (adrenomedullin 2)
- SPATC1L (spermatogenesis and centriole associated 1 like)
- P4HA2 (prolyl 4-hydroxylase subunit alpha 2)
- ST3GAL5 (ST3 beta-galactoside alpha-2,3-sialyltransferase 5)
- CCNJL (cyclin J like)
- YIPF5 (Yip1 domain family member 5)
- RFLNB (refilin B)
- AGTPBP1 (ATP/GTP binding carboxypeptidase 1)
- USP31 (ubiquitin specific peptidase 31)
- RPS6KA4 (ribosomal protein S6 kinase A4)
- KAT2B (lysine acetyltransferase 2B)
- ARID2 (AT-rich interaction domain 2)
- MYL11 (myosin light chain 11)
- RAB24 (RAB24, member RAS oncogene family)
- LAPTM4B (lysosomal protein transmembrane 4 beta)
- IFRD2 (interferon related developmental regulator 2)
- POFUT1 (protein O-fucosyltransferase 1)
- DPH2 (diphthamide biosynthesis 2)
- BACE2 (beta-secretase 2)
- DCLRE1B (DNA cross-link repair 1B)
- TOX (thymocyte selection associated high mobility group box)
- ATL1 (atlastin GTPase 1)
- NCDN (neurochondrin)
- FMNL1 (formin like 1)
- S100A6 (S100 calcium binding protein A6)
- PIAS2 (protein inhibitor of activated STAT 2)
- MIEN1 (migration and invasion enhancer 1)
- BMAL2 (basic helix-loop-helix ARNT like 2)
- FA2H (fatty acid 2-hydroxylase)
- CDC37 (cell division cycle 37, HSP90 cochaperone)
- FAM13A (family with sequence similarity 13 member A)
- SPMIP6 (sperm microtubule inner protein 6)
- C2 (complement C2)
- BMP1 (bone morphogenetic protein 1)
- SMOC1 (SPARC related modular calcium binding 1)
- HRAS (HRas proto-oncogene, GTPase)
- STEAP1B (STEAP family member 1B)
- C19orf85 (chromosome 19 open reading frame 85)
- HLA-F (major histocompatibility complex, class I, F)
- RAB25 (RAB25, member RAS oncogene family)
- TCTN1 (tectonic family member 1)
- ARL2BP (ARF like GTPase 2 binding protein)
- CD44 (CD44 molecule (IN blood group))
- GSTK1 (glutathione S-transferase kappa 1)
- LINC02983 (long independently transcribed non-coding RNA 2983)
- CDC123 (cell division cycle 123)
- ALDH3A2 (aldehyde dehydrogenase 3 family member A2)
- PRMT3 (protein arginine methyltransferase 3)
- DDX17 (DEAD-box helicase 17)
- ZFYVE21 (zinc finger FYVE-type containing 21)
- LIMD1 (LIM domain containing 1)
- JUN (Jun proto-oncogene, AP-1 transcription factor subunit)
- POC1A (POC1 centriolar protein A)
- DCHS2 (dachsous cadherin-related 2)
- CLPSL2 (colipase like 2)
- NGFR (nerve growth factor receptor)
- FLT3LG (fms related receptor tyrosine kinase 3 ligand)
- DSCAM (DS cell adhesion molecule)
- PIGQ (phosphatidylinositol glycan anchor biosynthesis class Q)
- LMAN2 (lectin, mannose binding 2)
- WBP11 (WW domain binding protein 11)
- MYO5C (myosin VC)
- MAN1B1 (mannosidase alpha class 1B member 1)
- FXR2 (FMR1 autosomal homolog 2)
- TOR1B (torsin family 1 member B)
- SLC75A1 (solute carrier family 75 member 1)
- ZFP69 (ZFP69 zinc finger protein)
- DDX18 (DEAD-box helicase 18)
- BAG2 (BAG cochaperone 2)
- SNRPE (small nuclear ribonucleoprotein polypeptide E)
- ZMYND8 (zinc finger MYND-type containing 8)
- RPRD2 (regulation of nuclear pre-mRNA domain containing 2)
- RPL26 (ribosomal protein L26)
- NPHP3 (nephrocystin 3)
- STPG2 (sperm tail PG-rich repeat containing 2)
